FKBP9
Homo sapiens, Harmonizome dataset LINCS L1000 CMAP CRISPR Knockout Consensus Signatures

FK506 binding protein 9, 63 kDa.  (NCBI Entrez Gene Database, 11328)

Link: https://ncbi.nlm.nih.gov/gene/11328
Set type: gene perturbation
Association: gene-gene associations by differential expression of gene A following perturbation of gene B
Measurement: gene expression by L1000 assay

Increased expression (249):
PCNA, S100A8, S100A9, S100A12, VDAC1, S100P, OLFM4, SLC25A13, MS4A3, DNAJA3, RNPS1, PPL, CCP110, MAGEA3, PLIN2, ALOX5, TCN1, MID1IP1, PLBD1, BRD4, GABRE, PERP, CCN3, CTSA, ELANE,
HK2, ALDH1A1, GRB7, TRIB3, PLCB4, CYP4B1, TSPAN7, CRISP3, NIT1, HLA-DQA1, MNDA, ANK2, AKR1C3, PLCB1, ARG2, COL4A5, CEACAM8, MAGEA4, ITIH5, ITGAM, DEFA4, TPD52L1, MYB, NIBAN1, TGFBI,
BAG3, YBX3, SMARCC2, MMP2, SLC24A3, LSM5, RNF130, FKBP4, PCP4, SLC16A1, CFB, TMX4, DAAM2, FGFR2, IL1R2, ANPEP, SPRR1B, PPP2R5E, RTN4, CADPS2, MECOM, LRIG1, MAGEA12, SETBP1, HSPA9,
PIGB, MYO1D, CD55, GDE1, GLYR1, HCRT, ORM1, ROBO1, MPO, ARNT2, RASA4, PRKDC, HSPA2, SLC7A8, TSC2, IL32, LRRFIP1, GALC, PLP2, C5AR1, NMU, DEFB1, PTCH1, PCSK5, STAM,
STX4, WT1, GAB2, GSPT1, HSPA4L, RTN1, PIKFYVE, CHN1, HDAC4, DMPK, P2RX1, SLBP, SLC30A1, SORL1, PER3, TSPYL5, ADAM10, STC2, TNS1, RAB38, SELENBP1, REV3L, CSF2RB, CHD7, WNK1,
SERPINB2, PLTP, ROGDI, FBLN1, XCL1, MAN2A1, LMOD1, GCA, TGOLN2, RAD23B, SLC16A5, TMEM45A, USP10, MGRN1, CHPT1, ADCY9, AZU1, HSPB8, ACSM3, SMCHD1, SLC6A8, MAVS, KRT1, SPRR2B, PDGFD,
STK38L, ZMYND8, EP300, COL15A1, TBC1D31, ACKR3, CLC, TAX1BP1, TENT5A, G0S2, SLTM, GAREM1, PRAME, NELL2, SLC75A1, IL1R1, KLF11, SLC7A5, ATP1B3, CSF3R, PROCR, CHI3L1, FZD5, FCER1A, CPM,
JUP, CLPX, TMEM230, LGR5, SAXO6, C1R, FABP4, C1RL, RNF44, G6PD, ZNF217, FHOD3, JCHAIN, HHEX, PPP4R3A, TPSAB1, PGD, MGLL, ADGRL2, NCOA2, ALDH2, PDPK1, PCBP1, CITED2, MOCOS,
BSG, LY6D, MTCL1, CHKB, MBOAT7, LEF1, KCNK3, YWHAB, PLAGL1, PBXIP1, ABL1, CPOX, CPT1A, ZNF318, UBE2I, CD40, RAB7A, BCL6, RAB11FIP2, PDE1A, GRK5, IMPA2, HYOU1, PRTN3, GREB1,
ZNF532, SSX1, PALMD, ARID1A, CS, PIAS1, CLEC5A, SLC7A1, CFD, CUX1, CCL2, CCPG1, GSE1, ARG1, ABCC4, OGT, RAB5B, PTGS1, DCAF8, GPNMB, INHBE, MAML1, NASP, XK

Decreased expression (250):
BAMBI EIF5A ENC1 HOPX GMDS HMGCS1 ANXA6 KRT19 SERPINB6 RGS4 SLC1A1 HEY1 PIN1 GPX3 CD59 NEBL SERPINA3 ENOPH1 ACTA2 GPRC5A ALCAM SEL1L3 SPINK2 KLF10 FABP7
CCN2 ID3 LXN AQP4 IFI6 FAM30A TSPAN1 ISG15 KRT7 NOTCH1 MAPT IRF7 CYBA REEP5 CST1 SNAP25 RAB11FIP1 PTTG1 FOXC1 CD52 MSMO1 TEX10 MMP1 ENPP1 SRPRB
ICAM2 CRIP1 MAP7 ISG20 CGRRF1 RHOC EAF2 ANGPT1 IFRD2 MFAP2 ODC1 NANS COL2A1 ZBTB38 RNASEH2A RGS10 HRAS COL11A1 LRRN3 CORO1C GTF2H5 SPATS2 SPARCL1 GRB2 PODXL
CDC42 DNAJB9 RASGRP3 RPL36 GSTO1 GPX1 NPR3 IPO7 IFITM2 GJA1 AP1S1 ELK3 IFIT1 ANOS1 SCRG1 IFI27 SPARC CD83 SAT1 GTPBP8 ZNF652 IMPDH2 NDUFB7 IRX5 RPS9
BBOX1 PTN EVI2A NUDT11 F3 GET3 GDPD5 FSTL1 BATF3 PALLD IKBKE HCLS1 GUSBP3 UBE2NL THBS2 RPL36AL NNMT UBE2L6 P4HA1 NR1D2 OAS2 BAX LMCD1 COG7 ADD3
CCK GUK1 COL10A1 MAGEH1 PMP2 FGFR4 LGALS1 FAM107A RAMP1 CEP15 BPHL MRPS16 ABCG2 SRSF7 RAP1GDS1 SLC27A2 MRPL17 VOPP1 CLDN8 LYRM4 IFITM3 SNX11 IFI44 CAMLG TMSB15A
KCNS1 MLPH AMIGO2 EEF1D BIRC5 METRN TMEM160 RFC2 RPP40 PIN4 CDKN3 SNHG32 SLC15A2 ABHD2 ATP6V1D GSTZ1 EIF4E2 MEF2C AKAP12 CD48 HOXC6 MRPL23 NEDD9 TNFSF10 PAPSS2
TIMP3 REEP1 MRTO4 TSLIG3A ASCL1 RBM34 EDN1 PELI1 TNS3 AKIRIN1 SGCG MLX COL9A3 RWDD1 AKR1A1 GINS4 ARL1 BHLHE41 TPM4 PLPBP TIPRL PRKD3 PTPRN2 EIF3I RRAS2
PHLDA1 IFI35 SLC2A10 NRGN FXYD6 LRRC17 DIPK1A GALNT11 VIM AGR2 SSR3 QDPR POLR2L SPRING1 SIX1 FERMT2 CTNNB1 LIPG GPR137B TIMP4 FXR1 FOSL1 RAP2A CDC20 CCNB2
TRAF4 NME1 CTSZ CCR5 ECI2 COPS4 EIF3G RASSF1 CDH11 SLC4A4 TOMM20 C19orf53 PCSK1N NSG2 XPNPEP1 RRP7A ZNF91 LSM4 APH1A FAM162A GLO1 INHBA GAPDH CD27 EDF1
